Organism: Homo sapiens
Source: Enrichr library Disease Perturbations from GEO
Set type: genes differentially expressed in disease samples or models against controls
Resource: http://www.ncbi.nlm.nih.gov/geo/

Up-regulated or higher (300):
AACS ABCC4 ACADM ACAT2 ACOT7 ACP5 ADAT1 ADPRS AIFM1 AKR7A2 ALOX5AP ANAPC13 ANKH AOPEP AP1G2 AP1S1 APEX1 APOBEC3C APOO AQP3 ARC ARL2 ARL4A ASPHD2 ATL1
ATP1B2 ATP8B4 B3GNT6 BCL7C BDKRB2 BLNK C17orf58 C7orf57 CARD9 CAV1 CAVIN2 CBFB CCL1 CCL17 CCN1 CCN3 CCNG2 CCR7 CD151 CD163L1 CD1B CD1E CD207 CD226 CD33
CD36 CD40 CDH1 CDH2 CDR2L CEP15 CERK CFI CKB CKLF CKS1B CLDN1 CLEC10A CLECL1 CMPK2 COL23A1 COLEC12 CORO1A CPOX CRIP1 CSF2RB CST7 CSTA CTPS1 CXCL3
CYB561A3 CYP1B1 CYREN DAPK1 DCANP1 DCBLD1 DCTPP1 DDB2 DDX21 DHCR24 DNAAF1 DUSP4 ECHS1 EIF3I ENC1 EPRS1 ERAP2 FBXO6 FCGR2C FDFT1 FFAR4 FHL2 FILIP1L FIS1 FKBP1B
FNIP1 FOXQ1 FTCDNL1 FUCA1 GCNA GLIS2 GOLGA8B GPAT2 GPR171 GPR82 H2BC12 H2BC12L HDAC3 HIBCH HIGD2A HILPDA HLA-DRB4 HMGCR HMGCS1 HPS5 HYAL3 ICAM3 IDI1 IFIT1 IFIT3
IFITM2 IFITM3 IL12B IL13RA1 IL1R2 IMP4 IRF5 ITGA4 ITGAE ITPA JAML KANSL1-AS1 KBTBD8 KIF16B KLF5 KLK7 LAMP3 LGALS3BP LGMN LIN7A LINC01010 LINC01095 LINC01215 LOC100505500 LOC100506098
LOC285074 LOC440434 LOC729218 LRP11 LRRK1 LST1 LYZ MAN1C1 MAPKAPK5 MARCHF2 MASTL MCOLN2 METTL17 MFSD2B MIF4GD MIMS2 MMP12 MOCOS MRPL3 MRPL37 MRPL42 MRPL48 MRPS6 MRPS7 MS4A14
MSMO1 MTERF3 MTHFD1 MYCBP MYLIP NAA40 NAE1 NAGPA NCF1 NCF1C NDRG2 NFXL1 NHP2 NLRP2 NMB NPR1 NPTX2 NQO2 NUDT16L2P NUP107 NXN NXT2 ODC1 OVOL1 P3H2
PHOSPHO1 PIH1D1 PLAAT3 PLIN3 PMEPA1 POLE4 POP5 PPBP PPIL3 PPP1R16A PRDX5 PRKAR2B PRPS1 PRSS1 PRSS2 PRSS3 PRSS3P2 PSMB9 PTGER4 PTGR2 PUDP PYCARD QPRT RAB30 RAB38
RASGRP1 REL RFXAP RNPEP RPA3 RPS26 RRAGA RSAD2 SASH1 SC5D SCOC SCRN1 SERPINI1 SHCBP1 SIGLEC10 SIGLEC12 SLC25A19 SLC25A6 SLC27A3 SLC39A6 SLC67A1 SLX1A SMAD1 SMIM19 SMIM20
SNRNP25 SNX17 SOWAHC SPAG1 SPAG7 SPINK1 SQLE SRD5A3 SRPX SRR STAP1 STRA13 STUB1 STXBP1 STYXL1 SYTL1 TAC1 TACSTD2 TAX1BP3 TBL1X TFPI2 TIFAB TIMM10 TIMM10B TIPARP
TMEM14A TMEM176A TMEM176B TMEM243 TMEM45B TMEM97 TNF TNFRSF11B TNFSF18 TOMM34 TOX2 TPRG1 TST TUBA4A TUBB2A U2AF1L4 UBD USP1 USP10 WARS1 WFDC21P XIST ZC3H11D ZNF124 ZNF600

Down-regulated or lower (300):
MAP3K21 GASK1B MT1F KDM7A FAM110B TIMP3 PPARG TDRD9 CD163 EGR1 BEX3 PALM2AKAP2 ARRDC4 NORAD GLUL STT3A CNIH3 LAMP1 MT1H TBXAS1 TIMP1 SH3BP5 FAIM SERPINB9 ATP2B1-AS1
LBR ENO2 SRXN1 JSRP1 HS3ST2 MAP7D1 AK4 LILRB2 OPTN NRIP3 SMOX TLR4 SLFN11 FOSL1 LPCAT1 EPDR1 RASSF3 LOC100510649 GSDME DDIT4 CD69 CCL7 TTC39B ALOX15 LYSMD3
MARCKS GCLM APOD GSTM2 MEF2C VMP1 ACVR2A RHBDF2 PKD2 GSTM1 MAGT1 DDX3Y TCEAL9 PLPP3 HSPA6 GBE1 ALDH1A2 SLC22A4 FBXO30 ATP1B1 PCSK5 MT-ND6 H1-0 EPS8 ZNF217
CRABP2 DNAJB11 APOE SPOCD1 SNX16 PPP1R12A BCL3 CD1A MALAT1 CCL26 MOB1B EAF1 THEMIS2 F3 CCR5 OPHN1 ALCAM FBP1 IL7R APLP2 HAMP ISG20 ECM1 CYBRD1 CD300C
MMP1 MT1G MSL2 DCUN1D3 PLSCR1 C5AR1 RASA2 GAL DUSP5 DENND5A SLC30A1 NR1D2 NCEH1 MT1X RAD51L3-RFFL TLR8 AHR IFNAR2 PNMA1 NRIP1 TMEM71 PLEKHA2 RNF19B LRRK2 LOC100507168
LOC440983 ZFP36 RPS4Y1 NRROS BCL2A1 SPARC ABCG2 HECTD3 TGFB1 ARMCX1 MFHAS1 ERO1A SLC7A8 PKM JAG1 SESN2 LILRA3 TBC1D2 CYP27A1 MAOA C3AR1 OLFML3 RASA4 IGSF6 IRF1
CLSTN3 WNT5A RC3H1 CORO1C TLR1 ETS2 SCARB2 SLC4A2 ZSWIM6 BRSK1 LOC100288675 OLR1 CES1P1 HEXB IL10 LY9 APOC1 CCL23 GRINA VCAM1 RIT1 NABP1 SEC22B PIK3AP1 SLC26A2
CFD TREM1 SPI1 SLC7A7 SLC47A1 AQP9 OGFRL1 CCL4 NR1H3 RBMXL1 AKR1C3 IRF2BPL HTATSF1P2 TNFRSF1A LOC100288617 SGPP1 CCL8 IL3RA LOC100505584 CHURC1 YWHAE SLC2A5 PAPSS2 ARMCX3 ATP13A3
KDM5D WFS1 CRH DNAJC3 ARRDC3 KMT2E CD300LF NEAT1 LOC100508591 SETP4 CXCL16 EREG LAIR1 PAM SMURF2 FICD PILRA TGM2 GCH1 MYO9B ICAM2 RARRES1 VEGFA MSC LY86
MOB3C LOC153577 ENPP2 ALOX5 COXFA4L3 CXCL10 LPAR1 GALNT12 LOC100510507 MXD1 MT1E TXLNGY MT2A MMP19 CTSL SPSB1 PPP1CB CH25H RALA ZYX MAFB SIRPB1 PDGFA TNFAIP6 LILRB1
SERINC3 CD180 FABP3 SMAD7 UGCG CCL14 TCEAL8 LPL CTSK GNA12 IRF8 CTSZ CTSLP8 PODXL ADA2 CEBPB MT1HL1 MAF ITPRIPL2 TLNRD1 DYSF TMEM158 RIN2 DCSTAMP FABP4
ITGAV MAP4K3 YBEY BORCS7 PJA2 CEMIP2 PDCD1LG2 ZMIZ1-AS1 LOC100507328 IL6 IAH1 TOB1 SATB1 SLC1A3 MB21D2 FABP5 MEIS3P1 TNFSF9 ATF5 GAS2L3 NLRP3 ZFAND2A EIF1AY MS4A4A SERINC5

Set: Infection by Aspergillus fumigatus C0276655 human GSE6965 sample 386
Study: GSE6965
